# Ritonavir_A-427

Organism: Homo sapiens
Source: Harmonizome dataset Tahoe Therapeutics Tahoe 100M Perturbation Atlas
Set type: drug perturbation
Association: gene-drug perturbation associations by differential expression of gene following drug perturbation
Measurement: gene expression by RNA-seq

Ritonavir perturbation in A-427 cell line (Tahoe Therapeutics)

Increased expression (100):
- NLGN1 (neuroligin 1)
- HSP90AA1 (heat shock protein 90 alpha family class A member 1)
- POTEF (POTE ankyrin domain family member F)
- CENPF (centromere protein F)
- PCBP2 (poly(rC) binding protein 2)
- PABPC1 (poly(A) binding protein cytoplasmic 1)
- TUBA1B (tubulin alpha 1b)
- SFPQ (splicing factor proline and glutamine rich)
- PHLDA1 (pleckstrin homology like domain family A member 1)
- CCN2 (cellular communication network factor 2)
- EIF4G1 (eukaryotic translation initiation factor 4 gamma 1)
- SMC4 (structural maintenance of chromosomes 4)
- SCD (stearoyl-CoA desaturase)
- TOP2A (DNA topoisomerase II alpha)
- TGM2 (transglutaminase 2)
- ERBIN (erbb2 interacting protein)
- SMURF2 (SMAD specific E3 ubiquitin protein ligase 2)
- HMGA1 (high mobility group AT-hook 1)
- WDR43 (WD repeat domain 43)
- PFN1 (profilin 1)
- ATP5F1B (ATP synthase F1 subunit beta)
- ECT2 (epithelial cell transforming 2)
- ANKRD28 (ankyrin repeat domain 28)
- SKIL (SKI like proto-oncogene)
- ZNF638 (zinc finger protein 638)
- LOC102724023 (glutamine amidotransferase class 1 domain containing 3B)
- CENPE (centromere protein E)
- LDHA (lactate dehydrogenase A)
- ACTG1 (actin gamma 1)
- CCDC88A (coiled-coil and HOOK domain protein 88A)
- RAB7A (RAB7A, member RAS oncogene family)
- ADIPOR2 (adiponectin receptor 2)
- PSMD14 (proteasome 26S subunit, non-ATPase 14)
- PHF14 (PHD finger protein 14)
- RTN4 (reticulon 4)
- DIAPH3 (diaphanous related formin 3)
- FOXM1 (forkhead box M1)
- ACLY (ATP citrate lyase)
- TSC22D2 (TSC22 domain family member 2)
- PTMS (parathymosin)
- CITED2 (Cbp/p300 interacting transactivator with ED-rich tail 2)
- RBMX (RNA binding motif protein X-linked)
- PKM (pyruvate kinase M1/2)
- KIF18A (kinesin family member 18A)
- ERBB4 (erb-b2 receptor tyrosine kinase 4)
- SON (SON DNA and RNA binding protein)
- PSMD11 (proteasome 26S subunit, non-ATPase 11)
- RNPS1 (RNA binding protein with serine rich domain 1)
- ATAD2 (ATPase family AAA domain containing 2)
- KPNA4 (karyopherin subunit alpha 4)
- SREK1 (splicing regulatory glutamic acid and lysine rich protein 1)
- EDARADD (EDAR associated via death domain)
- CRIM1 (cysteine rich transmembrane BMP regulator 1)
- BCLAF1 (BCL2 associated transcription factor 1)
- HDGF (heparin binding growth factor)
- SRSF3 (serine and arginine rich splicing factor 3)
- CRISPLD1 (cysteine rich secretory protein LCCL domain containing 1)
- LRPPRC (leucine rich pentatricopeptide repeat containing)
- KIF18B (kinesin family member 18B)
- TBK1 (TANK binding kinase 1)
- CHD1 (chromodomain helicase DNA binding protein 1)
- TCP1 (t-complex 1)
- XRCC5 (X-ray repair cross complementing 5)
- ZNF644 (zinc finger protein 644)
- PABPC4 (poly(A) binding protein cytoplasmic 4)
- ARF4 (ARF GTPase 4)
- COL5A2 (collagen type V alpha 2 chain)
- PPDPF (pancreatic progenitor cell differentiation and proliferation factor)
- TJP1 (tight junction protein 1)
- EIF4A1 (eukaryotic translation initiation factor 4A1)
- PTBP3 (polypyrimidine tract binding protein 3)
- FTH1 (ferritin heavy chain 1)
- TUBA1C (tubulin alpha 1c)
- DEK (DEK proto-oncogene)
- DHX15 (DEAH-box helicase 15)
- KMT2D (lysine methyltransferase 2D)
- ASPM (assembly factor for spindle microtubules)
- NCEH1 (neutral cholesterol ester hydrolase 1)
- NUP58 (nucleoporin 58)
- MYADM (myeloid associated differentiation marker)
- TPX2 (TPX2 microtubule nucleation factor)
- SRSF5 (serine and arginine rich splicing factor 5)
- SNCA (synuclein alpha)
- SLMAP (sarcolemma associated protein)
- PTEN (phosphatase and tensin homolog)
- RBBP4 (RB binding protein 4, chromatin remodeling factor)
- SMCHD1 (structural maintenance of chromosomes flexible hinge domain containing 1)
- TMBIM6 (transmembrane BAX inhibitor motif containing 6)
- ZNF148 (zinc finger protein 148)
- HP1BP3 (heterochromatin protein 1 binding protein 3)
- KIF23 (kinesin family member 23)
- AP1G1 (adaptor related protein complex 1 subunit gamma 1)
- TGOLN2 (trans-golgi network protein 2)
- PNPT1 (polyribonucleotide nucleotidyltransferase 1)
- MACROH2A1 (macroH2A.1 histone)
- FNDC3B (fibronectin type III domain containing 3B)
- PLS3 (plastin 3)
- MARCHF4 (membrane associated ring-CH-type finger 4)
- CCT7 (chaperonin containing TCP1 subunit 7)
- YBX1 (Y-box binding protein 1)

Decreased expression (100):
SEMA3A, VIM, PCDH7, TMSB10, ERRFI1, ANXA1, RPS12, EHBP1, HSPA5, ASPH, SERPINB2, SLC2A3, STARD4, PDE4D, ANKRD12, DCBLD2, TPT1, TXNRD1, RPS3, ITGB1, ALDH1A1, NPM1, HMGA2, EIF1, PTMA,
RPS2, MMP12, ERC1, RPS8, IFIH1, JMJD1C, MGAT4C, RPL26, MDM2, AHNAK, RPL12, ZNF804A, RPL19, MYL12A, PCDH9, HSP90B1, RPL23, ROBO2, SYT1, GAPDH, RAB10, RPL37A, CANX, IMMP2L, CUBN,
PITPNC1, AREG, ZNF217, SLC38A2, KDM3A, H1-0, CXADR, MACF1, RPL35A, HNRNPA2B1, RPL36, NHSL1, TFPI, TAF15, RPL38, EIF4G3, RPS19, RPLP2, KLF6, GFPT1, AP3B1, RPS27A, YBX3, NR2F1, DPYD,
NAP1L1, CLDN1, RPL31, ZBTB20, GNB1, CUX1, EGLN1, S100A6, GOLGB1, FBXO11, SPTBN1, RPS25, SPATS2, PDE4B, ZFAND3, RPL37, DTNA, MBD5, WNK1, MED13L, RPL34, MTAP, RPL36A, R3HDM2, RPS6
